Organism: Homo sapiens
Source: Enrichr library LINCS L1000 Chem Pert
Set type: genes differentially expressed after treatment with a drug or compound
Resource: https://clue.io/

Up-regulated or higher (73):
- RARB (retinoic acid receptor beta)
- EPOR (erythropoietin receptor)
- WASHC3 (WASH complex subunit 3)
- ZNF586 (zinc finger protein 586)
- NPBWR2 (neuropeptides B and W receptor 2)
- MACF1 (microtubule actin crosslinking factor 1)
- NPHP4 (nephrocystin 4)
- NPR1 (natriuretic peptide receptor 1)
- IL12A (interleukin 12A)
- TRPM3 (transient receptor potential cation channel subfamily M member 3)
- NR0B2 (nuclear receptor subfamily 0 group B member 2)
- NOX1 (NADPH oxidase 1)
- DICER1 (dicer 1, ribonuclease III)
- ALPG (alkaline phosphatase, germ cell)
- LOC145678
- IGHM (immunoglobulin heavy constant mu)
- CA3 (carbonic anhydrase 3)
- PHGDH (phosphoglycerate dehydrogenase)
- DNMT1 (DNA methyltransferase 1)
- DMWD (DM1 locus, WD repeat containing)
- ALG12 (ALG12 alpha-1,6-mannosyltransferase)
- IL6ST (interleukin 6 cytokine family signal transducer)
- RPAP1 (RNA polymerase II associated protein 1)
- PMP22 (peripheral myelin protein 22)
- MPZL1 (myelin protein zero like 1)
- LHCGR (luteinizing hormone/choriogonadotropin receptor)
- GABPB1 (GA binding protein transcription factor subunit beta 1)
- INO80B (INO80 complex subunit B)
- WFDC8 (WAP four-disulfide core domain 8)
- PRKX (protein kinase cAMP-dependent X-linked catalytic subunit)
- PXMP2 (peroxisomal membrane protein 2)
- UBR7 (ubiquitin protein ligase E3 component n-recognin 7)
- GRK6 (G protein-coupled receptor kinase 6)
- PRKCH (protein kinase C eta)
- PARM1 (prostate androgen-regulated mucin-like protein 1)
- TANK (TRAF family member associated NFKB activator)
- AP3S2 (adaptor related protein complex 3 subunit sigma 2)
- KCNMA1 (potassium calcium-activated channel subfamily M alpha 1)
- HERC6 (HECT and RLD domain containing E3 ubiquitin protein ligase family member 6)
- HSPH1 (heat shock protein family H (Hsp110) member 1)
- IL16 (interleukin 16)
- PTMA (prothymosin alpha)
- KERA (keratocan)
- PSG3 (pregnancy specific beta-1-glycoprotein 3)
- EPS8 (EGFR pathway substrate 8, signaling adaptor)
- NQO2 (N-ribosyldihydronicotinamide:quinone dehydrogenase 2)
- SFRP1 (secreted frizzled related protein 1)
- CTSL (cathepsin L)
- MELK (maternal embryonic leucine zipper kinase)
- CCDC30 (coiled-coil domain containing 30)
- PPP1R14B (protein phosphatase 1 regulatory inhibitor subunit 14B)
- TM4SF1 (transmembrane 4 L six family member 1)
- INTS9 (integrator complex subunit 9)
- CYP2E1 (cytochrome P450 family 2 subfamily E member 1)
- ATP6V0A1 (ATPase H+ transporting V0 subunit a1)
- KCNJ5 (potassium inwardly rectifying channel subfamily J member 5)
- CDH3 (cadherin 3)
- ZNF329 (zinc finger protein 329)
- DNAH3 (dynein axonemal heavy chain 3)
- CTSE (cathepsin E)
- NUDT21 (nudix hydrolase 21)
- MTA1 (metastasis associated 1)
- LOC100170939
- NR4A2 (nuclear receptor subfamily 4 group A member 2)
- ITIH3 (inter-alpha-trypsin inhibitor heavy chain 3)
- ARHGAP19 (Rho GTPase activating protein 19)
- NPAS1 (neuronal PAS domain protein 1)
- PGAM1 (phosphoglycerate mutase 1)
- NR0B1 (nuclear receptor subfamily 0 group B member 1)
- IL13RA1 (interleukin 13 receptor subunit alpha 1)
- PRPF18 (pre-mRNA processing factor 18)
- HSP90B1 (heat shock protein 90 beta family member 1)
- OSBPL7 (oxysterol binding protein like 7)

Down-regulated or lower (26):
IGFBP1, ADGRE5, EDEM3, ADAM10, GTF2E2, API5, CENPS, BZW1, ARID5B, NTRK2, EDDM3B, GABRA4, CNTNAP1, CARMIL1, CD40, DGKZ, DPY19L2P2, SLC2A6, DNPH1, ARHGAP25, IGFBP2, CALR, HLTF, HLF, CACNA1I,
GFPT1

Gene set: CPC006 HEPG2 6H-BRD-K68548958-20.0
